# E2F3 KD MOUSE GSE24594 CREEDSID GENE 475 UP

Organism: Mus musculus (genes given as human orthologs)
Source: ChEA3 benchmark signatures
Content: genes that go up after a single transcription factor is knocked out, knocked down or overexpressed (GEO study)

Genes (258):
EIF5, MCM6, LSM8, LBP, RTN4, TIMP1, ALYREF, VCP, ANLN, GDE1, VDAC1, ANXA1, CCT5, COL3A1, CCND1, SFMBT2, PADI3, F3, MT2A, SELENOP, PFN1, RHOC, AKR1A1, SRSF5, SLC20A1,
SPARC, RPL7A, UBALD2, WDR77, TSC22D1, CCDC6, MORC4, PKM, SAT1, CXCL1, H3-3B, PSMB4, IER3, H19, TMED2, RPS2, MDH2, SEPTIN9, HSPD1, P4HB, MIF, EEF1A1, FYRD1, SERINC3, UBC,
SNX17, PRTN3, RPS29, RB1, TUBA4A, CASP3, TMED3, PLET1, UBR5, FOS, ATP1A1, PSMD14, ATP5PO, BPIFA2, NUDT4, ACTR2, MCM4, CAPZA1, ALDOA, GLYCAM1, OGFRL1, SLC16A1, MDK, MYH1, SLC38A2,
PTTG1, PRMT1, TPT1, NFKBIA, BTG1, MYH4, ANP32B, OAT, CRLF1, DAZAP2, S100A6, SLC2A1, SEC11C, COL1A2, CLDN4, CDT1, F13A1, OAZ1, TMEM176A, HSD3B7, TCHH, KRT27, DNASE1, TRIM33, DDX20,
MSN, MCM7, PRDX6, TNC, ACTA1, NRAS, CRABP2, LPO, PSMD2, COX6C, CAPNS1, S100A14, PAICS, GPX4, AREG, FAM107B, KRT19, SARAF, ATP5F1B, MYADM, EEF1B2, CRIP1, WFDC12, CD14, LDHA,
FADS1, NAP1L1, SLC25A5, GBP2, ANXA3, FCGBP, PIP, EDEM3, RASGRF1, PARL, SNRPE, RETREG1, RPS15A, CLCA2, MYC, SAA1, CSDE1, LAMC2, GDPD3, ITM2B, FN1, KXD1, PSME4, NDUFB9, PLS3,
ISYNA1, PGK1, SUB1, RBM3, IQGAP1, CD44, KRT8, RPL36AL, SLC15A2, CAV2, TMEM176B, WFDC2, RANBP1, COL4A5, HMGN1, TMSB4X, MANF, CKS1B, BIRC5, CAV1, COL1A1, ACTG1, GJA1, TMEM223, AHNAK,
RAD21, ERO1A, RPL7, EIF3F, CP, IGFBP2, ERRFI1, EIF4G2, PNPLA8, EMP1, TRAM1, S100A10, AMY1A, PSMB3, MKNK2, TCEAL8, MET, FXYD3, DCAF13, ST7, TES, EBAG9, PDK4, SLC25A3, TSLP,
CAPZA2, RAP1A, CCN2, TMBIM6, SAA2, ANAPC5, RPLP1, COL2A1, NDRG1, ASNS, LCN2, RELL1, HSPB1, S100A8, TXNDC12, ECM1, SLC60A1, TUBA1A, CYRIB, BASP1, TAGLN2, RPL36A, RPL23A, ATP5PB, SERPINE1,
S100A16, DSP, ESRP1, JPT1, SMIM14, CTSH, GSN, PHC2, MRPS6, TGFB3, PABPC1, UBA2, TSPAN13, IGHG1, PPIA, CLDN3, JCHAIN, KRT18, CRIP2, PLP2, CDC20, CXCL9, CNIH4, LTF, DMKN,
SLC4A7, DERL3, TNNC2, THBS1, APOE, RPLP0, SYNE4, MKI67
